Gene list: GSE193282_3_v_0_cd44_mouse
Species: Mus musculus (genes given as human orthologs)
Database: Harmonizome dataset RummaGEO Gene Perturbation Signatures
Description: kidney wt uiri strain c57bl/6 (control cd44 ko) disease model surgery vs kidney cd44 / uiri strain c57bl/6 ko disease model surgery (RummaGEO, )
Study: GSE193282
Link: https://rummageo.com/term-search?q=GSE193282
Set type: gene perturbation
Association: gene-gene perturbation associations by differential expression of genes across RNA-seq samples from NCBI GEO
Measurement: gene expression by RNA-seq

Increased expression (98):
- ARHGEF5 (Rho guanine nucleotide exchange factor 5)
- MLYCD (malonyl-CoA decarboxylase)
- ZFP90 (ZFP90 zinc finger protein)
- OSBPL1A (oxysterol binding protein like 1A)
- PHYHIPL (phytanoyl-CoA 2-hydroxylase interacting protein like)
- NR1D1 (nuclear receptor subfamily 1 group D member 1)
- SLC5A11 (solute carrier family 5 member 11)
- CGNL1 (cingulin like 1)
- RPS27A (ribosomal protein S27a)
- SPATA2 (spermatogenesis associated 2)
- SLC13A2 (solute carrier family 13 member 2)
- YARS2 (tyrosyl-tRNA synthetase 2)
- SNX8 (sorting nexin 8)
- GOT2 (glutamic-oxaloacetic transaminase 2)
- SLC25A44 (solute carrier family 25 member 44)
- BMP7 (bone morphogenetic protein 7)
- CENPB (centromere protein B)
- ABCB10 (ATP binding cassette subfamily B member 10)
- URGCP (upregulator of cell proliferation)
- MTHFD1 (methylenetetrahydrofolate dehydrogenase, cyclohydrolase and formyltetrahydrofolate synthetase 1)
- DHCR7 (7-dehydrocholesterol reductase)
- P3H2 (prolyl 3-hydroxylase 2)
- COPS7A (COP9 signalosome subunit 7A)
- SUFU (SUFU negative regulator of hedgehog signaling)
- GBE1 (1,4-alpha-glucan branching enzyme 1)
- CTNNBIP1 (catenin beta interacting protein 1)
- ALPL (alkaline phosphatase, biomineralization associated)
- OGDH (oxoglutarate dehydrogenase)
- MYOM3 (myomesin 3)
- BCAR1 (BCAR1 scaffold protein, Cas family member)
- RAB4A (RAB4A, member RAS oncogene family)
- SLC3A2 (solute carrier family 3 member 2)
- KIF12 (kinesin family member 12)
- NFKBIB (NFKB inhibitor beta)
- KAZN (kazrin, periplakin interacting protein)
- CLEC16A (C-type lectin domain containing 16A)
- DLEU7 (deleted in lymphocytic leukemia 7)
- TMEM145 (transmembrane protein 145)
- GGACT (gamma-glutamylamine cyclotransferase)
- PRKAA2 (protein kinase AMP-activated catalytic subunit alpha 2)
- DNAJC11 (DnaJ heat shock protein family (Hsp40) member C11)
- KIFC3 (kinesin family member C3)
- XPNPEP1 (X-prolyl aminopeptidase 1)
- GAS6 (growth arrest specific 6)
- RAB7A (RAB7A, member RAS oncogene family)
- UCK1 (uridine-cytidine kinase 1)
- DPH1 (diphthamide biosynthesis 1)
- SLC25A12 (solute carrier family 25 member 12)
- VLDLR (very low density lipoprotein receptor)
- RENBP (renin binding protein)
- HEMK2 (HemK methyltransferase 2, ETF1 glutamine and histone H4 lysine)
- ARHGAP24 (Rho GTPase activating protein 24)
- LRRC47 (leucine rich repeat containing 47)
- INSIG1 (insulin induced gene 1)
- WBP2 (WW domain binding protein 2)
- ESPN (espin)
- APH1A (aph-1A gamma-secretase subunit)
- NEURL1 (neuralized E3 ubiquitin protein ligase 1)
- LDLR (low density lipoprotein receptor)
- ARHGAP10 (Rho GTPase activating protein 10)
- BRAP (BRCA1 associated protein)
- PLEKHF2 (pleckstrin homology and FYVE domain containing 2)
- TBC1D22B (TBC1 domain family member 22B)
- DECR2 (2,4-dienoyl-CoA reductase 2)
- SOD3 (superoxide dismutase 3)
- SAMD4B (sterile alpha motif domain containing 4B)
- GATAD2A (GATA zinc finger domain containing 2A)
- TMEM144 (transmembrane protein 144)
- NARS2 (asparaginyl-tRNA synthetase 2, mitochondrial)
- TYSND1 (trypsin like peroxisomal matrix peptidase 1)
- MFN2 (mitofusin 2)
- SNX9 (sorting nexin 9)
- IHH (Indian hedgehog signaling molecule)
- KMT5A (lysine methyltransferase 5A)
- GBF1 (golgi brefeldin A resistant guanine nucleotide exchange factor 1)
- MYC (MYC proto-oncogene, bHLH transcription factor)
- C1orf87 (chromosome 1 open reading frame 87)
- NMNAT3 (nicotinamide nucleotide adenylyltransferase 3)
- HMCN2 (hemicentin 2)
- MTO1 (mitochondrial tRNA translation optimization 1)
- ARL8A (ARF like GTPase 8A)
- PIK3CB (phosphatidylinositol-4,5-bisphosphate 3-kinase catalytic subunit beta)
- NNT (nicotinamide nucleotide transhydrogenase)
- C11orf86 (chromosome 11 open reading frame 86)
- MPP1 (MAGUK p55 scaffold protein 1)
- CCN1 (cellular communication network factor 1)
- SLC25A23 (solute carrier family 25 member 23)
- THRB (thyroid hormone receptor beta)
- TENT4A (terminal nucleotidyltransferase 4A)
- AJUBA (ajuba LIM protein)
- PGPEP1 (pyroglutamyl-peptidase I)
- CS (citrate synthase)
- LARP1B (La ribonucleoprotein 1B)
- CLPTM1 (CLPTM1 regulator of GABA type A receptor forward trafficking)
- SLC6A19 (solute carrier family 6 member 19)
- SLC19A2 (solute carrier family 19 member 2)
- SOST (sclerostin)
- LGR4 (leucine rich repeat containing G protein-coupled receptor 4)

Decreased expression (52):
- ACAP1 (ArfGAP with coiled-coil, ankyrin repeat and PH domains 1)
- ADGRV1 (adhesion G protein-coupled receptor V1)
- ANG (angiogenin)
- ARID5A (AT-rich interaction domain 5A)
- ARRB2 (arrestin beta 2)
- ARRDC4 (arrestin domain containing 4)
- BRD9 (bromodomain containing 9)
- C17orf100 (chromosome 17 open reading frame 100)
- CARMIL2 (capping protein regulator and myosin 1 linker 2)
- CCDC77 (coiled-coil domain containing 77)
- CD79A (CD79a molecule)
- CHST15 (carbohydrate sulfotransferase 15)
- COLEC12 (collectin subfamily member 12)
- DENND1C (DENN domain containing 1C)
- DNAI3 (dynein axonemal intermediate chain 3)
- DOK3 (docking protein 3)
- EXOSC8 (exosome component 8)
- GALNT15 (polypeptide N-acetylgalactosaminyltransferase 15)
- GNG10 (G protein subunit gamma 10)
- GNG11 (G protein subunit gamma 11)
- GRAMD1A (GRAM domain containing 1A)
- GUCA2A (guanylate cyclase activator 2A)
- KCTD12 (potassium channel tetramerization domain containing 12)
- LRMDA (leucine rich melanocyte differentiation associated)
- MGP (matrix Gla protein)
- NCF1 (neutrophil cytosolic factor 1)
- NEURL3 (neuralized E3 ubiquitin protein ligase 3)
- NLRC3 (NLR family CARD domain containing 3)
- NPFF (neuropeptide FF-amide peptide precursor)
- NRROS (negative regulator of reactive oxygen species)
- OLFML3 (olfactomedin like 3)
- PIM1 (Pim-1 proto-oncogene, serine/threonine kinase)
- POU6F1 (POU class 6 homeobox 1)
- PPP1R9A (protein phosphatase 1 regulatory subunit 9A)
- PSD4 (pleckstrin and Sec7 domain containing 4)
- RERG (RAS like estrogen regulated growth inhibitor)
- RGL2 (ral guanine nucleotide dissociation stimulator like 2)
- SACK1A (scaffolding CK1 anchoring protein A)
- SCML1 (Scm polycomb group protein like 1)
- SLC43A1 (solute carrier family 43 member 1)
- SPATC1L (spermatogenesis and centriole associated 1 like)
- SRGN (serglycin)
- ST3GAL4 (ST3 beta-galactoside alpha-2,3-sialyltransferase 4)
- STK17B (serine/threonine kinase 17b)
- STOML1 (stomatin like 1)
- TBKBP1 (TBK1 binding protein 1)
- TBX6 (T-box transcription factor 6)
- TLR2 (toll like receptor 2)
- TMEM254 (transmembrane protein 254)
- TNNI2 (troponin I2, fast skeletal type)
- TRAPPC14 (trafficking protein particle complex subunit 14)
- XPO1 (exportin 1)
